Organism: Rattus norvegicus
Source: Enrichr library DrugMatrix
Set type: genes differentially expressed in rat or human cells and tissues after a compound
Resource: https://ntp.niehs.nih.gov/drugmatrix/

Up-regulated or higher (317):
Rnf7, Aqp7, Gbe1, Bckdhb, Acat1, Nnt, Ube2b, Ndufv2, Ccng1, Wbp1l, Med1, Retsat, Park7, Cs, Resf1, Tns1, Mcrip2, Rtl8a, Pde4dip, Fam98b, Hspa5, Slc25a4, Ddx27, Glul, Schip1,
Hmga2, Gadd45a, Pecam1, Hddc3, Pacc1, Dlat, Mccc1, Pecr, Eef2, Zfx, Thap3, Dhdds, Hspb8, Tarbp2, Mpc1, Sod2, Arrdc2, Oxr1, Hipk1, Dusp11, Alas1, Ipo7, Grpel1, Perp, Klf9,
Lmcd1, Fmc1, Bola3, Enc1, Acyp1, Pdcd2, Pdcd6, Cops4, Npc2, Cdk19, Stx4, Ankrd10, Spop, Tsc22d3, Pabir1, Atp5f1a, Smim7, Npy, Eif4a1, Hspa8, Habp4, Psmd12, Selenop, Rab11a, Wbp2,
Ckm, Cog2, Afg3l2, Chchd3, Ldhal1, Sesn1, Atp5mc1, Kdelr1, Mknk1, Lamtor2, P4hb, Rpsa, Gyg1, Ndufb5, Adprhl1, Ndufb10, Rpl12, Mgp, H2ax, Tcp1, Acadvl, Ptgr2, Akt2, Tmem14c, Dnpep,
Hmgn3, Npm1, Mrps23, Mrps15, Pdp1, Rpl10a, Esd, Tram1, Mmrn2, Qki, Mtm1, Trim72, LOC120101643, Psmb3, Bmp1, Mrps35, Tagln2, Cops6, Parl, Rock2, Depp1, Anxa5, Lamp1, Selenow, Mif,
Psmb7, Fabp4, Lsm5, Dennd5a, Bola1, Wdr18, Rtn2, Fam111a, Acads, Tnni3, Gda, Ppp2ca, Pdlim4, Ptpa, Mrpl53, Mrpl16, Sdcbp, Atp5po, HIAT1, Rps11, Txndc15, Timm8a1, Ndufa10l1, Nr3c1, Eef1b2,
Ppm1a, Hadh, Stard7, Hnrnpm, Glod5, Zfand6, Vps25, Per1, Dyrk2, Dcxr, Decr1, Hspe1, Tmem82, Plpp7, Scn7a, Ndufb7, Rpl39, Lhfpl6, Cmbl, Furin, Pdlim1, Bpnt1, Clic2, Kmt5c, Lamb2,
Rbm10, Pmpca, Timm13, Casq2, Pdlim3, Cxxc5, Pnpla2, Apobec1, Usf2, Ivns1abp, Use1, Slc2a4, Camk1, Cpt1b, Dhrs7c, Rhoc, Pde6d, Hand1, Hk1, Tmem212, Oxa1l, Mrps12, Gclm, Nop53, Ndufa5,
Clic5, Srgn, Hadhb, Ctbs, Hrc, Herpud1, Vdac2, Hcfc1r1, Mxd4, Cidea, Anxa2, Mrps25, Sirt5, Copz2, Bag3, Mtx2, Nudt7, Golm1, Eif5b-ps1, Atp5mf, Ibsp, Fam162a, Mcee, Slc7a6, Rpl10,
Cycs, Hdip1, Armc10, Mfn1, Alkbh3, Psma4, Cept1, Fitm1, Tnni3k, Akt1, Etfb, Tbca, Micos10, Napg, Gmpr, Hnrnpk, Timp2, Fyco1, Dcph1, Dynll2, Popdc2, Adora3, Bsg, Rnasek, Sln,
Mybpc3, Me3, Tmed2, Cox7b, Mrpl30, Lrpprc, Zfp189, Tmem65, Snx2, Cpt2, Fahd2a, Apoo, Fam107a, Srsf11, Cryab, Rbbp7, Myl3, Anxa1, Ndrg4, Mrpl11, Hspb7, Dnlz, Card19, Asic3, Slc48a1,
Rps19, Cav1, Sdf4, Gtf2h5, Mrpl42, Rnf187, Pdk4, Penk, Mtfp1, Ube2v2, Tcea3, Rpl23, Rps15, Rapgef5, Gars1, Cyb5b, Ccdc51, Fth1, Tfrc, Cox7a2l, Wls, Gask1b, Isca1, Ccnt2, Acadm,
Rps6, Tob2, Polr2f, Ak3, Fyttd1, S100a4, Cox6a2, Ywhah, Phb2, Myh9, Fgf9, Samm50, Auh, Postn, Timm10, Bag1, Arf5

Down-regulated or lower (283):
Atp1b1, Vegfa, Naxe, Vim, Ciapin1, Rhog, Rraga, Guk1, Mtarc2, Dusp3, LOC685548, Mmp14, Psme1, Cdc42, Tmcc2, Cox14, Ppp1r14c, Sdhd, Alas2, Bpgm, Nedd4, Pole4, Clns1a, Rps17, Ccnd2,
Cavin2, Araf, Cspg4, Ap2m1, Scamp1, Ucp2, Calm2, Tpt1, Ndufs2, Pfkm, C17h6orf62-ps1, Gstp1, Sh3bgr, Wdr83os, Ramp2, Xirp1, Atp5mc2, Atp5f1d, Plpp3, Acta1, Nme2, Pdk2, Myadm, Mrps16, Alpk3,
Ppp1r18, Mtmr2, Rps10, Pcolce, Nit1, Col5a3, Fermt2, Atp5mc3, Pts, Uqcc2, Gpx3, Inha, Arhgap21, Rpl6, Col6a1, Tspan12, Cuta, Tmem50a, Lgals1, Bzw1, Ndufa3, Cd63, Irf7, Ndel1, Cggbp1,
Dlg1, Obscn, Hbs1l, Agl, Mat2b, Cox19, Smad5, Rab6a, Itgb1bp2, Psmc1, Cd36, Bltp1, Rack1, Anapc5, Agrn, Polr2c, Mbd3, Lmod2, Eif4e, Coq7, Pfdn5, Mrfap1, Dlc1, Rps20, Ddit4l,
Txnip, Sf3b2, Eln, Cops9, Jtb, Ppp3ca, Cox8b, Sparcl1, Prkar1a, Lamtor1, Miga2, Fech, Mdh2, Akap8l, Ivd, Smpd1, Vtn, Sdhb, Pkp2, Map3k12, Tpm2, Prph, Timm23, Dst, Fads3,
LOC690109, Mdh1, Doc2g, S100a16, Csde1, Bach1, Wsb2, Psmg1, Itga7, Pgk1, Hspb3, Pnrc1, Dynll1, Dennd4b, Psma6, Sert1, Slc38a2, Lage3, Rbm8a, Ube2z, Tppp3, Cbx6, Hopx, Bmal1, Cox5a,
Lypla2, Gja1, Clu, Zfp36l1, Tuba1b, Mrps7, Urod, Rbpms2, Ube2r2, Tjp1, Hspb6, Ybx1, Mag, Nap1l4, Ppp1cc, Rbpms, Ldha, Csrp3, Hltf, Atp5f1c, Uba3, Arid2, Cstb, Lman2l, Psmc5,
Slc25a36, Sub1, Cavin3, Rhot1, Cox10, Ldhb, Nsa2, Plekhf1, Actn2, Gpc1, Nisch, Mrpl17, Immt, Acta2, Mylk3, Pln, Arl2bp, Tcf4, Cisd1, Klc4, Ccdc80, Pttg1ip, Serf2, Ldb3, Kansl2,
Sc5d, Zfp330, Atp6v1c1, Tspan3, Idh3g, Ccni, Uqcrh, Wdr13, Gnb1, Tle5, Snw1, Bzw2, Vps29, Rgs5, Nek7, Eif2s2, Ndufb11, Rps3a, RGD1561181, Sar1b, Rrad, Pgam1, Sptbn1, Sorbs2, Akr1b1,
Fhl2, Psmd11, Slc12a7, Kat2b, Cep85, Ndufs7, Rpl21, Sod1, Osbp, Nptn, Ccdc141, Prdx1, Arl6ip5, Igfbp5, Laptm4b, Dcn, Puf60, Rnpep, Ypel3, G0s2, Uqcrc2, Rsad2, Ywhag, Palm2akap2, Atp5pb,
Ybx3, Usp14, Rnf114, Xpo7, Sgcb, Ctdsp1, Ddi2, C1qbp, Camk2g, Flna, Rps8, Degs1, Lrpap1, Acadl, Ubl3, Dsp, Itm2c, Larp7, Ppif, Coa5, Pmvk, Retreg1, Banf1, Cd74, Ndufaf8,
Ndufb8, Col4a1, Fbxw5, Prdx2, Tmed7, Gabarap, Slc25a3, Klc1

Gene set: Prazosin-2000 mg/kg in CMC-Rat-Heart-3d
